# Bortezomib_NCI-H661

Organism: Homo sapiens
Source: Harmonizome dataset Tahoe Therapeutics Tahoe 100M Perturbation Atlas
Set type: drug perturbation
Association: gene-drug perturbation associations by differential expression of gene following drug perturbation
Measurement: gene expression by RNA-seq

Bortezomib perturbation in NCI-H661 cell line (Tahoe Therapeutics)

Increased expression (100):
HSPA1A, HSPH1, HSPA5, COL3A1, HSPD1, HSPA8, PTGES3, UBR3, HSP90AB1, UBQLN1, GAPDH, STIP1, ITPR2, PSMA6, HIBCH, RPS2, MKI67, HSP90B1, KIF21A, AFF4, DST, ISG15, RAB6A, TJP1, JMJD1C,
SQSTM1, ENO1, ACIN1, RPS6KC1, KIF1B, GOLGB1, PSMD14, HERC5, DYNC1H1, STAT3, PSMD1, CUL4B, BRD2, VCP, INO80D, VPS72, NSUN6, FAM219A, EEF1A1, CALM2, TAX1BP1, STK38L, HNRNPA2B1, KPNA4, ALS2,
VMP1, GCLM, TARS1, FLNA, ERO1A, EEF1G, ZNF721, IRF2BP2, HNRNPC, ICE1, TBK1, XRCC5, ANKHD1, ANKRD17, HUWE1, FAM177A1, EP300, NIBAN1, EEF2, CCT6A, SERPINH1, SOD1, RPS14, PSMD11, MAP4K4,
SPAG9, UTY, PSMC6, INTS6, EGLN3, YBX1, ZNFX1, TTBK2, SPART, ELOVL5, TSEN15, ASPH, DLGAP3, PSMD8, HELB, PSMD3, CPED1, PSMB7, WWOX, FOXP2, EGFR, EP400, MYH14, JAZF1, SLC20A2

Decreased expression (100):
- VIM (vimentin)
- COL11A1 (collagen type XI alpha 1 chain)
- ERBB4 (erb-b2 receptor tyrosine kinase 4)
- PHIP (PHIP subunit of CUL4-Ring ligase complex)
- CDH10 (cadherin 10)
- CDH6 (cadherin 6)
- FNDC3B (fibronectin type III domain containing 3B)
- TSC22D2 (TSC22 domain family member 2)
- IMMP2L (inner mitochondrial membrane peptidase subunit 2)
- PEG10 (paternally expressed 10)
- BACH2 (BACH transcriptional regulator 2)
- RERE (arginine-glutamic acid dipeptide repeats)
- GPC3 (glypican 3)
- PPP1R12A (protein phosphatase 1 regulatory subunit 12A)
- NOP58 (NOP58 ribonucleoprotein)
- ADGRL3 (adhesion G protein-coupled receptor L3)
- PCLO (piccolo presynaptic cytomatrix protein)
- PLPP1 (phospholipid phosphatase 1)
- CTNNA3 (catenin alpha 3)
- RAD51B (RAD51 paralog B)
- STRN3 (striatin 3)
- CTNNA2 (catenin alpha 2)
- CHD1 (chromodomain helicase DNA binding protein 1)
- ZNF292 (zinc finger protein 292)
- ANKRD33B (ankyrin repeat domain 33B)
- HS3ST5 (heparan sulfate-glucosamine 3-sulfotransferase 5)
- PTPN12 (protein tyrosine phosphatase non-receptor type 12)
- MRPS30 (mitochondrial ribosomal protein S30)
- PRR16 (proline rich 16)
- FTL (ferritin light chain)
- UACA (uveal autoantigen with coiled-coil domains and ankyrin repeats)
- NCOR1 (nuclear receptor corepressor 1)
- RFPL4B (ret finger protein like 4B)
- NFKBIA (NFKB inhibitor alpha)
- PGAP1 (post-GPI attachment to proteins inositol deacylase 1)
- HMGA2 (high mobility group AT-hook 2)
- GALNTL6 (polypeptide N-acetylgalactosaminyltransferase like 6)
- NRG1 (neuregulin 1)
- RBM39 (RNA binding motif protein 39)
- HCN1 (hyperpolarization activated cyclic nucleotide gated potassium channel 1)
- MAP4 (microtubule associated protein 4)
- RPL37A (ribosomal protein L37a)
- MEIS2 (Meis homeobox 2)
- SHROOM3 (shroom family member 3)
- NUCKS1 (nuclear casein kinase and cyclin dependent kinase substrate 1)
- HSPB1 (heat shock protein family B (small) member 1)
- PFN1 (profilin 1)
- EMP1 (epithelial membrane protein 1)
- RPL12 (ribosomal protein L12)
- UBR5 (ubiquitin protein ligase E3 component n-recognin 5)
- ZFAND3 (zinc finger AN1-type containing 3)
- SMURF2 (SMAD specific E3 ubiquitin protein ligase 2)
- RPS16 (ribosomal protein S16)
- PABPC1 (poly(A) binding protein cytoplasmic 1)
- ROBO1 (roundabout guidance receptor 1)
- ARL6IP1 (ARL6 interacting reticulophagy regulator 1)
- RAPGEF2 (Rap guanine nucleotide exchange factor 2)
- USP3 (ubiquitin specific peptidase 3)
- PPP4R1 (protein phosphatase 4 regulatory subunit 1)
- ADGRL2 (adhesion G protein-coupled receptor L2)
- ADGRV1 (adhesion G protein-coupled receptor V1)
- DNAJC1 (DnaJ heat shock protein family (Hsp40) member C1)
- URI1 (URI1 prefoldin like chaperone)
- ZEB2 (zinc finger E-box binding homeobox 2)
- TBL1XR1 (TBL1X/Y related 1)
- MTDH (metadherin)
- SCAF11 (SR-related CTD associated factor 11)
- PRAG1 (PEAK1 related, kinase-activating pseudokinase 1)
- SEC31A (SEC31 homolog A, COPII component)
- HS6ST2 (heparan sulfate 6-O-sulfotransferase 2)
- TRIO (trio Rho guanine nucleotide exchange factor)
- KMT2E (lysine methyltransferase 2E (inactive))
- PRRC2C (proline rich coiled-coil 2C)
- PICALM (phosphatidylinositol binding clathrin assembly protein)
- SLC38A1 (solute carrier family 38 member 1)
- ZNF385D (zinc finger protein 385D)
- PRELID2 (PRELI domain containing 2)
- FAT1 (FAT atypical cadherin 1)
- IGF1R (insulin like growth factor 1 receptor)
- LRRC4C (leucine rich repeat containing 4C)
- METAP2 (methionyl aminopeptidase 2)
- RASAL2 (RAS protein activator like 2)
- GULP1 (GULP PTB domain containing engulfment adaptor 1)
- UBC (ubiquitin C)
- LAMC1 (laminin subunit gamma 1)
- DYRK1A (dual specificity tyrosine phosphorylation regulated kinase 1A)
- HSP90AA1 (heat shock protein 90 alpha family class A member 1)
- ACBD3 (acyl-CoA binding domain containing 3)
- FBL (fibrillarin rRNA 2'-O-methyltransferase)
- TBC1D12 (TBC1 domain family member 12)
- WSB1 (WD repeat and SOCS box containing 1)
- NPAS3 (neuronal PAS domain protein 3)
- CDC50A (cell division cycle 50 P4-ATPase accessory subunit A)
- CBFA2T2 (CBFA2/RUNX1 partner transcriptional co-repressor 2)
- CACYBP (calcyclin binding protein)
- PTMA (prothymosin alpha)
- MYO10 (myosin X)
- CBL (Cbl proto-oncogene)
- USP34 (ubiquitin specific peptidase 34)
- MARCKS (myristoylated alanine rich protein kinase C substrate)
